Pyridoxine_Hs 766T
Homo sapiens, Harmonizome dataset Tahoe Therapeutics Tahoe 100M Perturbation Atlas

Pyridoxine perturbation in Hs 766T cell line (Tahoe Therapeutics)

Set type: drug perturbation
Association: gene-drug perturbation associations by differential expression of gene following drug perturbation
Measurement: gene expression by RNA-seq

Increased expression (100):
- FLNB (filamin B)
- CLU (clusterin)
- MEF2A (myocyte enhancer factor 2A)
- AHNAK (AHNAK nucleoprotein)
- NDRG1 (N-myc downstream regulated 1)
- SULF1 (sulfatase 1)
- TRIO (trio Rho guanine nucleotide exchange factor)
- PHLDB2 (pleckstrin homology like domain family B member 2)
- ITGA6 (integrin subunit alpha 6)
- MSN (moesin)
- FOXO1 (forkhead box O1)
- ITGA2 (integrin subunit alpha 2)
- MYOF (myoferlin)
- PGK1 (phosphoglycerate kinase 1)
- NAMPT (nicotinamide phosphoribosyltransferase)
- IL1RAPL1 (interleukin 1 receptor accessory protein like 1)
- BCL2L1 (BCL2 like 1)
- LMO7 (LIM domain 7)
- PALM2AKAP2 (PALM2 and AKAP2 fusion)
- DDX60L (DExD/H-box 60 like)
- EMP1 (epithelial membrane protein 1)
- DPYD (dihydropyrimidine dehydrogenase)
- MT1X (metallothionein 1X)
- NEK7 (NIMA related kinase 7)
- ATP2B4 (ATPase plasma membrane Ca2+ transporting 4)
- KCNK1 (potassium two pore domain channel subfamily K member 1)
- KRT17 (keratin 17)
- RICTOR (RPTOR independent companion of MTOR complex 2)
- ZEB1 (zinc finger E-box binding homeobox 1)
- LAMC1 (laminin subunit gamma 1)
- KTN1 (kinectin 1)
- ENO1 (enolase 1)
- HSD17B2 (hydroxysteroid 17-beta dehydrogenase 2)
- EZR (ezrin)
- YWHAZ (tyrosine 3-monooxygenase/tryptophan 5-monooxygenase activation protein zeta)
- MYO10 (myosin X)
- ETS1 (ETS proto-oncogene 1, transcription factor)
- H1-0 (H1.0 linker histone)
- TPM3 (tropomyosin 3)
- ITCH (itchy E3 ubiquitin protein ligase)
- TAGLN2 (transgelin 2)
- MTSS1 (MTSS I-BAR domain containing 1)
- ADAMTS6 (ADAM metallopeptidase with thrombospondin type 1 motif 6)
- GOLGA4 (golgin A4)
- ERC2 (ELKS/RAB6-interacting/CAST family member 2)
- CD44 (CD44 molecule (IN blood group))
- ARHGAP29 (Rho GTPase activating protein 29)
- RBM39 (RNA binding motif protein 39)
- P4HA1 (prolyl 4-hydroxylase subunit alpha 1)
- OSMR (oncostatin M receptor)
- SBF2 (SET binding factor 2)
- CUL4B (cullin 4B)
- ANKRD33B (ankyrin repeat domain 33B)
- TXNIP (thioredoxin interacting protein)
- TIMP3 (TIMP metallopeptidase inhibitor 3)
- LNPEP (leucyl and cystinyl aminopeptidase)
- RASAL2 (RAS protein activator like 2)
- LAMC2 (laminin subunit gamma 2)
- ZC3HAV1 (zinc finger CCCH-type containing, antiviral 1)
- CD59 (CD59 molecule (CD59 blood group))
- CAPRIN2 (caprin family member 2)
- CSDE1 (cold shock domain containing E1)
- SERINC3 (serine incorporator 3)
- PLEC (plectin)
- OGA (O-GlcNAcase)
- ADAMTS16 (ADAM metallopeptidase with thrombospondin type 1 motif 16)
- RIN2 (Ras and Rab interactor 2)
- PARP4 (poly(ADP-ribose) polymerase family member 4)
- GPRC5A (G protein-coupled receptor class C group 5 member A)
- PALLD (palladin, cytoskeletal associated protein)
- YBX3 (Y-box binding protein 3)
- SLK (STE20 like kinase)
- B4GALT5 (beta-1,4-galactosyltransferase 5)
- SAMD9 (sterile alpha motif domain containing 9)
- FOXP1 (forkhead box P1)
- EFHD2 (EF-hand domain family member D2)
- MYH9 (myosin heavy chain 9)
- DOCK5 (dedicator of cytokinesis 5)
- MBNL1 (muscleblind like splicing regulator 1)
- SLC45A4 (solute carrier family 45 member 4)
- ESYT2 (extended synaptotagmin 2)
- RABGAP1L (RAB GTPase activating protein 1 like)
- APLP2 (amyloid beta precursor like protein 2)
- GRB10 (growth factor receptor bound protein 10)
- TGM2 (transglutaminase 2)
- BNIP3L (BCL2 interacting protein 3 like)
- MECOM (MDS1 and EVI1 complex locus)
- PRSS23 (serine protease 23)
- ASAP2 (ArfGAP with SH3 domain, ankyrin repeat and PH domain 2)
- PJA2 (praja ring finger ubiquitin ligase 2)
- PTK2 (protein tyrosine kinase 2)
- LIMA1 (LIM domain and actin binding 1)
- NR3C1 (nuclear receptor subfamily 3 group C member 1)
- DOK5 (docking protein 5)
- SMAD3 (SMAD family member 3)
- NRG1 (neuregulin 1)
- MACF1 (microtubule actin crosslinking factor 1)
- WASF2 (WASP family member 2)
- ARHGAP21 (Rho GTPase activating protein 21)
- ACTN4 (actinin alpha 4)

Decreased expression (100):
PTMA, HLA-B, TPT1, RPLP1, INTS6, RPS25, RPL35A, RPL31, RPL37A, HSP90B1, RPL34, RPL36A, RPS24, IGF2, RPLP2, SPINK5, SQSTM1, RPS27A, RPL9, SP100, RPS29, RPL37, RPL26, ZMYND8, RABGEF1,
HMGA2, SERPINE1, RPS8, IER3, HDAC9, EIF2S2, RPL7A, YWHAB, RPL27A, RPS23, TAX1BP1, IFI6, HSPA5, B2M, SEMA4A, IFI27, FTL, RPS20, RAD51B, RPS27, RPL12, CTBP2, RPL11, SLC25A5, ZSWIM6,
RPS13, TRA2A, PTP4A2, STAU1, CAVIN1, RPS11, CUX1, HSP90AA1, S100A10, SLC25A37, FAF1, DNAJA1, EEF1D, DDIT3, VDAC1, AGAP1, GNAS, RALY, TUBB4B, VIM, HNRNPH1, RPL5, HM13, ABTB2, NOP56,
FAM107B, BLCAP, ADIRF, RPS10, MAML2, HNRNPA2B1, RPS15, ACTG1, HERC4, RPL8, RPL38, RPL39, NECTIN4, AHRR, MBNL2, S100A6, ATP2B1, SCD, TBCA, NPAS2, SEPTIN7, ATP5F1E, TRAF3, SERPINE2, LARP1B
